# C4-2 Acly Inhibitor Enzalutamide GSE81796 2

Organism: Homo sapiens
Source: Enrichr library RNAseq Automatic GEO Signatures Human
Set type: genes differentially expressed between conditions of a GEO RNA-seq study

Up-regulated or higher (250):
AARS1, AASS, ABAT, ABCG1, ABR, ACAD11, ADM2, AGT, AJUBA, ALDH1L2, ALDH2, ALDH3A2, ALPK1, ALS2CL, APOL6, ARHGEF2, ASAP3, ASNS, ASNSP1, ASS1, ATF3, ATF4, ATP2C2, ATXN1, AVIL,
BCAT1, BCL11B, BEST1, BEX2, BEX4, BLNK, C22orf23, CALCA, CALCOCO1, CALCOCO2, CAPN5, CAPS, CARS1, CASP4, CBLB, CCDC92, CCL20, CCNDBP1, CCPG1, CD55, CDKN1A, CEBPG, CEMIP, CEMIP2, CEP164,
CFAP70, CHAC1, CLIC4, CLSTN3, CMKLR2, CREBRF, CSRNP2, CTD-3074O7.11, CTDSP2, CTH, CUL7, CYFIP2, DDIT3, DMGDH, DNAH10, DNASE2, DNMT3A, DUX4L26, EFCC1, EFR3A, EGR1, ENTPD3, ERAP1, ERN1, ESRP1,
ESYT1, FAAH2, FADS3, FAM167A, FBXO42, FER1L6, FIBIN, FOXO3, FRAS1, FTH1, FURIN, FUT1, FYN, GABARAPL1, GADD45A, GARS1, GHITM, GPT2, GTPBP2, H2BC18, H2BC21, HBP1, HMOX1, IDH1, IFRD1,
IRF6, KDM4A, KDM5B, KDM6B, KLHL24, LAMP3, LARP6, LCN2, LRATD1, LRRC8D, LYRM9, MAP1B, MAP1LC3B, MAPK6, MARF1, MARK1, MARS1, MIA2, MICU3, MOCOS, MR1, MTHFD2, MTHFR, N4BP2L2, NADK2,
NBPF12, NBR2, NEBL, NFE2L1, NIBAN1, NMNAT2, NPIPA1, NRF1, NUPR1, ODAD4, OPTN, OR2A9P, PABPC1L, PACSIN2, PARP3, PARP4, PARP8, PCK2, PCMTD1, PDCD4, PDE10A, PDE2A, PELI2, PHGDH, PHYKPL,
PIK3R3, PLA2G6, PLEKHA6, PLEKHG4, PPM1M, PRSS1, PRSS3, PSAT1, PTPDC1, PTPN13, PTPRB, PYGB, RAB39B, RAB6A, RAPH1, RCN1, RELN, RNF144B, RNF187, RNF19A, RNF41, ROCK1P1, RORA, RP11-1212A22.4, RP11-497H16.5,
RP11-723O4.6, RPS6KA2, S100P, SARS1, SAT1, SDC4, SEL1L3, SEMA3B, SEPHS2, SERPINB8, SESN2, SH3PXD2A, SIAH1, SLC1A4, SLC1A5, SLC25A36, SLC31A1, SLC38A2, SLC3A2, SLC60A1, SLC6A20, SLC6A9, SLC7A11, SLC9A1, SLFN5,
SMIM14, SPATA18, SQSTM1, STAC3, STC2, STEAP2, SVIL, SYNE3, TACC2, TCEA1P2, TES, TGM1, THBS3, TLCD2, TMC4, TMEM154, TMEM260, TMEM267, TNFRSF10B, TNFSF18, TOM1L1, TP53INP1, TRAK2, TRIB3, TRIM16,
TRIM56, TRPV6, TSC1, TSC22D3, TSPYL2, TTC39B, TTLL1, TUBE1, USP54, WARS1, WASH5P, WDR11, WDR45, WSB1, YPEL5, ZC3H12C, ZDHHC11B, ZFAND1, ZFAND3, ZFAND5, ZKSCAN1, ZNF277, ZNF558, ZNF711, ZNF862

Down-regulated or lower (250):
TTI1 TYMS DHX15 TOMM40L SLC25A19 NUCLEOLIN PLK1 KNSTRN MELK TCOF1 UBE2T TMEM106C SKA3 UHRF1 UGT2B15 GEMIN4 ICMT PCLAF PIMREG ZWINT RNF168 DCK NDC1 SLC29A1 PRIM1
MASTL ORC1 GINS3 WDHD1 DCTPP1 SMS CDC20 ELOVL6 TIMM8A MCM10 CIAO2A FOXM1 CLSPN CDCA4 STIL DEGS1 NUP93 UBE2C MCM7 FAM81A NUDC PAICS RFC5 E2F1 ALYREF
DNMT1 SPIN4 ZWILCH DDIAS MAD2L1 TMEM70 POLA1 DDX39A PTDSS1 PARP1 CDCA5 GMNN MTHFD1 RMI2 RBL1 SLC39A8 ERCC6L MCMBP E2F2 RUMY4 STIP1 MCM3 WDR62 LPCAT1 GTSE1
TUBG1 NCAPG DHCR24 FBXO5 TPX2 LDHB AURKB NEMP1 RRM2 NCAPD3 DTYMK RANBP1 CDCA2 TUBA4A HMGB1 CCDC86 PRPS2 PRC1 UBR7 MCM4 SKP2 CCNF KPNA2 CHEK1 STRA13
DSCC1 ATAD2 TOP3A TACC3 POLE2 HROB AHSA1 PSMC3IP HRAS TCF19 CHAF1B SRSF1 BIRC5 NT5DC2 MYBL2 FANCG TCP1 KIF4A SHCBP1 DIAPH3 SPC24 EME1 JPT2 EXO1 BUB1B
NUSAP1 SERBP1 RP11-315D16.2 PPIF UNG SACK1D LSM4 PRADC1 MPC2 E2F7 SNRPB COLGALT1 GINS1 TDP1 PDXP CDC25A RAD51AP1 FASTKD4 TAGLN2 PTGES3 ASF1B CHAF1A OR2A20P WNT7B RNASEH2A
ANLN PTMA BRI3BP BCL2L12 PLK4 PNP SNRPA1 HPRT1 CCNB1 TMEM109 RACGAP1 CDC6 PSMG1 NCAPG2 ENDOD1 EBP POLR3K KIFC1 NCAPD2 RFC3 E2F8 TUBB4B TRIP13 CCNA2 HASPIN
PBK DHFR MCM5 MRPL17 MRPL36 RCC1 FKBP5 TTF2 NUP188 NCAPH POLA2 MCM2 FANCC CENPO GINS4 ACTL6A RP11-673C5.1 CCND3 CMC2 TK1 CENPI DTL PSRC1 HMGB1P5 MRPL18
RAD51 CDC45 MYO19 PCNA CDCA3 MDC1 LMNB1 KIF20A CDK2 CORO1C FEN1 RRP7A DNASE2B BLM SLC35A4 RRM1 BRIX1 HAUS7 CDCA7 H2AZ1 TMPO DNAJB1 CEP55 SPAG5 NUP50
MCM8 TICRR SGO1 TUBA1B TMEM97 TFRC FDPS CLN6 HJURP ESCO2 ARHGDIA PHLDA1 MKI67 CISD3 PDSS1 RBBP7 ZMYND19 CENPM HNRNPM LRRC20 FKBP4 SIGMAR1 HSPH1 GINS2 BLMH

Study: GSE81796
